LJP007 HCC515 24H-vorinostat-10
Homo sapiens, Enrichr library LINCS L1000 Chem Pert

Set type: genes differentially expressed after treatment with a drug or compound
Resource: https://clue.io/

Up-regulated or higher (143):
- AAMDC (adipogenesis associated Mth938 domain containing)
- ABCG1 (ATP binding cassette subfamily G member 1)
- ACLY (ATP citrate lyase)
- ACOT7 (acyl-CoA thioesterase 7)
- ADAM10 (ADAM metallopeptidase domain 10)
- ADIRF (adipogenesis regulatory factor)
- ALDOC (aldolase, fructose-bisphosphate C)
- ANO10 (anoctamin 10)
- ARHGAP29 (Rho GTPase activating protein 29)
- ASMTL (acetylserotonin O-methyltransferase like)
- ATF3 (activating transcription factor 3)
- ATP2B1 (ATPase plasma membrane Ca2+ transporting 1)
- ATP6AP2 (ATPase H+ transporting accessory protein 2)
- ATP6V1D (ATPase H+ transporting V1 subunit D)
- BLVRB (biliverdin reductase B)
- BNIP3L (BCL2 interacting protein 3 like)
- BSCL2 (BSCL2 lipid droplet biogenesis associated, seipin)
- CCNA1 (cyclin A1)
- CD9 (CD9 molecule)
- CDIPT (CDP-diacylglycerol--inositol 3-phosphatidyltransferase)
- CDK19 (cyclin dependent kinase 19)
- CDKN1A (cyclin dependent kinase inhibitor 1A)
- CITED2 (Cbp/p300 interacting transactivator with ED-rich tail 2)
- COX6A1 (cytochrome c oxidase subunit 6A1)
- CPD (carboxypeptidase D)
- CTSA (cathepsin A)
- CYB5R1 (cytochrome b5 reductase 1)
- CYFIP2 (cytoplasmic FMR1 interacting protein 2)
- DDX17 (DEAD-box helicase 17)
- DNAJB1 (DnaJ heat shock protein family (Hsp40) member B1)
- DNAJC6 (DnaJ heat shock protein family (Hsp40) member C6)
- DUSP10 (dual specificity phosphatase 10)
- EFNB2 (ephrin B2)
- EGR1 (early growth response 1)
- ELOB (elongin B)
- EMX2 (empty spiracles homeobox 2)
- FAM117A (family with sequence similarity 117 member A)
- FOLR1 (folate receptor alpha)
- FOS (Fos proto-oncogene, AP-1 transcription factor subunit)
- FOSB (FosB proto-oncogene, AP-1 transcription factor subunit)
- FOXO4 (forkhead box O4)
- FUCA1 (alpha-L-fucosidase 1)
- FXYD2 (FXYD domain containing ion transport regulator 2)
- GABARAPL2 (GABA type A receptor associated protein like 2)
- GET1 (guided entry of tail-anchored proteins factor 1)
- GNAI2 (G protein subunit alpha i2)
- GNS (glucosamine (N-acetyl)-6-sulfatase)
- GPX3 (glutathione peroxidase 3)
- GRN (granulin precursor)
- GRWD1 (glutamate rich WD repeat containing 1)
- H1-0 (H1.0 linker histone)
- H1-2 (H1.2 linker histone, cluster member)
- H2AC6 (H2A clustered histone 6)
- H2BC12 (H2B clustered histone 12)
- H2BC5 (H2B clustered histone 5)
- H4C8 (H4 clustered histone 8)
- HCFC1R1 (host cell factor C1 regulator 1)
- HSP90B1 (heat shock protein 90 beta family member 1)
- HSPA1A (heat shock protein family A (Hsp70) member 1A)
- HSPB8 (heat shock protein family B (small) member 8)
- ID2 (inhibitor of DNA binding 2)
- IFI27 (interferon alpha inducible protein 27)
- IFI6 (interferon alpha inducible protein 6)
- KCNMA1 (potassium calcium-activated channel subfamily M alpha 1)
- KLHL24 (kelch like family member 24)
- LAMP2 (lysosome associated membrane protein 2)
- LGMN (legumain)
- LIPA (lipase A, lysosomal acid type)
- LPCAT1 (lysophosphatidylcholine acyltransferase 1)
- LTA4H (leukotriene A4 hydrolase)
- LUC7L3 (LUC7 like 3 pre-mRNA splicing factor)
- MAN1A1 (mannosidase alpha class 1A member 1)
- MAN2B1 (mannosidase alpha class 2B member 1)
- MAOB (monoamine oxidase B)
- MAP1LC3B (microtubule associated protein 1 light chain 3 beta)
- ME1 (malic enzyme 1)
- MICB (MHC class I polypeptide-related sequence B)
- MN1 (MN1 proto-oncogene, transcriptional regulator)
- MOAP1 (modulator of apoptosis 1)
- MXI1 (MAX interactor 1, dimerization protein)
- MXRA7 (matrix remodeling associated 7)
- NAT8 (N-acetyltransferase 8 (putative))
- NDRG1 (N-myc downstream regulated 1)
- NDUFA3 (NADH:ubiquinone oxidoreductase subunit A3)
- NEU1 (neuraminidase 1)
- NMT2 (N-myristoyltransferase 2)
- NPC1 (NPC intracellular cholesterol transporter 1)
- NPC2 (NPC intracellular cholesterol transporter 2)
- ORMDL2 (ORMDL sphingolipid biosynthesis regulator 2)
- PBXIP1 (PBX homeobox interacting protein 1)
- PCCA (propionyl-CoA carboxylase subunit alpha)
- PIN1 (peptidylprolyl cis/trans isomerase, NIMA-interacting 1)
- PLA2G15 (phospholipase A2 group XV)
- POLR1D (RNA polymerase I and III subunit D)
- PRAF2 (PRA1 domain family member 2)
- PRDX2 (peroxiredoxin 2)
- PSAP (prosaposin)
- QPCT (glutaminyl-peptide cyclotransferase)
- RABAC1 (Rab acceptor 1)
- RAD9A (RAD9 checkpoint clamp component A)
- RAP1GAP (RAP1 GTPase activating protein)
- RAPGEF2 (Rap guanine nucleotide exchange factor 2)
- RGS10 (regulator of G protein signaling 10)
- RHOA (ras homolog family member A)
- RHOB (ras homolog family member B)
- RNF114 (ring finger protein 114)
- RPS21 (ribosomal protein S21)
- SC5D (sterol-C5-desaturase)
- SEPHS2 (selenophosphate synthetase 2)
- SF1 (splicing factor 1)
- SH3BGRL3 (SH3 domain binding glutamate rich protein like 3)
- SLC1A1 (solute carrier family 1 member 1)
- SLC2A5 (solute carrier family 2 member 5)
- SLC3A1 (solute carrier family 3 member 1)
- SNX2 (sorting nexin 2)
- SPEN (spen family transcriptional repressor)
- STC1 (stanniocalcin 1)
- SULT1C2 (sulfotransferase family 1C member 2)
- SYT1 (synaptotagmin 1)
- TARP (TCR gamma alternate reading frame protein)
- TCTA (T cell leukemia translocation altered)
- TIMM22 (translocase of inner mitochondrial membrane 22)
- TIMP3 (TIMP metallopeptidase inhibitor 3)
- TIPARP (TCDD inducible poly(ADP-ribose) polymerase)
- TMEM50A (transmembrane protein 50A)
- TNFSF10 (TNF superfamily member 10)
- TOMM70 (translocase of outer mitochondrial membrane 70)
- TPP1 (tripeptidyl peptidase 1)
- TPST2 (tyrosylprotein sulfotransferase 2)
- TSC22D1 (TSC22 domain family member 1)
- TUBB2A (tubulin beta 2A class IIa)
- TUBB2B (tubulin beta 2B class IIb)
- TUFT1 (tuftelin 1)
- TXNIP (thioredoxin interacting protein)
- UBE4A (ubiquitination factor E4A)
- UBL3 (ubiquitin like 3)
- VAMP1 (vesicle associated membrane protein 1)
- WASHC4 (WASH complex subunit 4)
- WDTC1 (WD and tetratricopeptide repeats 1)
- WIPI1 (WD repeat domain, phosphoinositide interacting 1)
- WSB1 (WD repeat and SOCS box containing 1)
- YPEL5 (yippee like 5)
- ZNF277 (zinc finger protein 277)

Down-regulated or lower (229):
SMC4, MDK, ARHGDIA, MCM2, KIF4A, PACSIN3, ROBO1, IGKV1-5, SFRP4, SMAGP, TFF1, PDGFC, CXADR, IGHD, TLK1, MUC16, COL4A2, PCNA, MYB, EFEMP1, SLC35F2, IGFBP7, NR2F1, LUM, MUC5B,
CD93, RFTN1, PLK1, AUTS2, HNRNPAB, FERMT1, IFRD2, PLK4, GALNT3, IGFBP4, SPRY2, CDC45, DTL, TACC3, NTRK2, TPX2, KRT19, TTK, CDCA8, MCM3, RRM1, COL3A1, TLCD3A, MCM5, TOP2A,
SPARCL1, PDGFRA, ASPM, FCGBP, JCHAIN, C3, MKI67, SERPINF1, DNAJC9, CYBRD1, FOXM1, CENPF, SLC5A6, PBX3, ECT2, ST7, CCND2, TRIP13, THBS2, FSTL1, CDC20, FOSL1, CAPN1, ADI1, MAPK13,
CXCL14, ELN, OIP5, SMC2, KIF14, NID1, MANSC1, INAVA, CKS1B, NCAPG, MALL, FST, AEBP1, MCM7, SPRR3, LAMP5, MSLN, DLGAP5, SRP72, CENPA, UGDH, CDK1, IGLL3P, PGM1, TP53,
DST, BUB1, YKT6, TFDP1, NSD2, DCK, PCLAF, PBK, CFI, HJURP, NMI, DEK, TMF1, COL5A2, MGST2, HNRNPM, IGKV4-1, UCK2, KRT13, CENPU, TLE1, KRT15, VBP1, IL1RN, TYMS,
KIF11, HMMR, IGLV3-19, HDGFL3, GINS1, PRC1, PUF60, MYH11, CCL19, SFRP1, IGLJ3, MCM6, GINS2, GABRP, CDCA3, ANXA1, EIF5, CCNB2, FGFR3, SNRPB, LTF, PTX3, PTPRN2, TMPO, MGP,
ADORA2B, HOXB7, EPCAM, APOBEC3B, FEN1, POLE2, LMNB1, IGHM, HSPD1, HNRNPD, COL4A1, TSPAN8, USP1, FANCI, ATAD2, MAFF, TM4SF1, NCAPH, PHLDA1, GTSE1, MELK, WSB2, SERPINA3, KIF20A, RFC2,
NEK2, FBN1, RAD51, SUV39H1, MYC, ESRP1, HMGB2, FGFBP1, S100A2, JADE2, SYNCRIP, CEP55, NFKB1, ESPL1, IGKC, IFI16, IRAK1, SPINK5, GUSBP11, DCN, NIBAN1, CCNA2, PON2, BIRC5, PIGB,
XBP1, CASP6, ZWINT, VCAN, RRM2, CDC25A, PHKA1, IGL, MAD2L1, IGLV2-23, RGS5, CDCA4, PLAGL1, RBP1, TRIM14, KIF18B, ANP32E, DPYSL3, KRT7, MCM4, NDC80, FOXG1, COL14A1, NES, SERPINE2,
SLC43A3, HOXA5, COL5A1, MYO5C
